Organism: Homo sapiens
Source: Enrichr library LINCS L1000 Chem Pert
Set type: genes differentially expressed after treatment with a drug or compound
Resource: https://clue.io/

Up-regulated or higher (88):
- ATF3 (activating transcription factor 3)
- ATP1B1 (ATPase Na+/K+ transporting subunit beta 1)
- BEX3 (brain expressed X-linked 3)
- BRD2 (bromodomain containing 2)
- C6orf62 (chromosome 6 open reading frame 62)
- CBR3 (carbonyl reductase 3)
- CCL2 (C-C motif chemokine ligand 2)
- CCL8 (C-C motif chemokine ligand 8)
- CCN1 (cellular communication network factor 1)
- CCN2 (cellular communication network factor 2)
- CD24 (CD24 molecule)
- CDC42 (cell division cycle 42)
- CDK5R1 (cyclin dependent kinase 5 regulatory subunit 1)
- CETN3 (centrin 3)
- CNOT4 (CCR4-NOT transcription complex subunit 4)
- COL2A1 (collagen type II alpha 1 chain)
- CTTN (cortactin)
- CXCL2 (C-X-C motif chemokine ligand 2)
- DRC9 (dynein regulatory complex subunit 9)
- DUSP1 (dual specificity phosphatase 1)
- DUSP5 (dual specificity phosphatase 5)
- EFEMP1 (EGF-like fibulin extracellular matrix protein 1)
- EFHD1 (EF-hand domain family member D1)
- EGR1 (early growth response 1)
- ETS1 (ETS proto-oncogene 1, transcription factor)
- FNBP1 (formin binding protein 1)
- FOS (Fos proto-oncogene, AP-1 transcription factor subunit)
- FOSB (FosB proto-oncogene, AP-1 transcription factor subunit)
- FOSL1 (FOS like 1, AP-1 transcription factor subunit)
- FXYD3 (FXYD domain containing ion transport regulator 3)
- GADD45A (growth arrest and DNA damage inducible alpha)
- GADD45B (growth arrest and DNA damage inducible beta)
- GNAS (GNAS complex locus)
- GPER1 (G protein-coupled estrogen receptor 1)
- GPM6B (glycoprotein M6B)
- H2BC8 (H2B clustered histone 8)
- ID2 (inhibitor of DNA binding 2)
- IER2 (immediate early response 2)
- IER5 (immediate early response 5)
- IFITM1 (interferon induced transmembrane protein 1)
- IL6 (interleukin 6)
- JUNB (JunB proto-oncogene, AP-1 transcription factor subunit)
- KCTD5 (potassium channel tetramerization domain containing 5)
- KLF4 (KLF transcription factor 4)
- KLF5 (KLF transcription factor 5)
- KLHL21 (kelch like family member 21)
- KRT14 (keratin 14)
- KRT17 (keratin 17)
- KRT23 (keratin 23)
- LHFPL6 (LHFPL tetraspan subfamily member 6)
- LMNA (lamin A/C)
- LMO4 (LIM domain only 4)
- MATN2 (matrilin 2)
- MCUR1 (mitochondrial calcium uniporter regulator 1)
- MGP (matrix Gla protein)
- MT1E (metallothionein 1E)
- MT1F (metallothionein 1F)
- MT1G (metallothionein 1G)
- MT1H (metallothionein 1H)
- MT1HL1 (metallothionein 1H like 1)
- MT1M (metallothionein 1M)
- MT1X (metallothionein 1X)
- MT2A (metallothionein 2A)
- NR4A2 (nuclear receptor subfamily 4 group A member 2)
- PEG3 (paternally expressed 3)
- PLAGL1 (PLAG1 like zinc finger 1)
- PPIF (peptidylprolyl isomerase F)
- PPP1R15A (protein phosphatase 1 regulatory subunit 15A)
- PRDX2 (peroxiredoxin 2)
- PRSS21 (serine protease 21)
- PTN (pleiotrophin)
- RALA (RAS like proto-oncogene A)
- REEP1 (receptor accessory protein 1)
- RELB (RELB proto-oncogene, NF-kB subunit)
- RGS2 (regulator of G protein signaling 2)
- RGS3 (regulator of G protein signaling 3)
- S100A2 (S100 calcium binding protein A2)
- SELE (selectin E)
- SERPINE1 (serpin family E member 1)
- SFN (stratifin)
- SOX9 (SRY-box transcription factor 9)
- SRSF7 (serine and arginine rich splicing factor 7)
- SST (somatostatin)
- TCF4 (transcription factor 4)
- TRIM29 (tripartite motif containing 29)
- TRIM36 (tripartite motif containing 36)
- TSC22D3 (TSC22 domain family member 3)
- ZIC1 (Zic family zinc finger 1)

Down-regulated or lower (101):
- TBC1D9 (TBC1 domain family member 9)
- SPINK1 (serine peptidase inhibitor Kazal type 1)
- SVIL (supervillin)
- PTP4A1 (protein tyrosine phosphatase 4A1)
- LPAR6 (lysophosphatidic acid receptor 6)
- INPP4B (inositol polyphosphate-4-phosphatase type II B)
- C5 (complement C5)
- FGFR2 (fibroblast growth factor receptor 2)
- CEACAM5 (CEA cell adhesion molecule 5)
- TMEM123 (transmembrane protein 123)
- PON3 (paraoxonase 3)
- ANXA4 (annexin A4)
- MXI1 (MAX interactor 1, dimerization protein)
- ERO1A (endoplasmic reticulum oxidoreductase 1 alpha)
- GNG12 (G protein subunit gamma 12)
- STUB1 (STIP1 homology and U-box containing protein 1)
- CDC50A (cell division cycle 50 P4-ATPase accessory subunit A)
- FCGBP (Fc gamma binding protein)
- HPGD (15-hydroxyprostaglandin dehydrogenase)
- PDS5A (PDS5 cohesin associated factor A)
- G3BP2 (G3BP stress granule assembly factor 2)
- GPD1L (glycerol-3-phosphate dehydrogenase 1 like)
- N4BP2L2 (NEDD4 binding protein 2 like 2)
- EPS8 (EGFR pathway substrate 8, signaling adaptor)
- MEGF9 (multiple EGF like domains 9)
- NRP1 (neuropilin 1)
- SORL1 (sortilin related receptor 1)
- IGFBP4 (insulin like growth factor binding protein 4)
- TMED5 (transmembrane p24 trafficking protein 5)
- VPS13C (vacuolar protein sorting 13 homolog C)
- TCN1 (transcobalamin 1)
- HS2ST1 (heparan sulfate 2-O-sulfotransferase 1)
- ABCC3 (ATP binding cassette subfamily C member 3)
- LPGAT1 (lysophosphatidylglycerol acyltransferase 1)
- UNC13B (unc-13 homolog B)
- YWHAB (tyrosine 3-monooxygenase/tryptophan 5-monooxygenase activation protein beta)
- ACTR2 (actin related protein 2)
- GDF15 (growth differentiation factor 15)
- FLRT3 (fibronectin leucine rich transmembrane protein 3)
- DPYSL2 (dihydropyrimidinase like 2)
- ARPP19 (cAMP regulated phosphoprotein 19)
- GALNT7 (polypeptide N-acetylgalactosaminyltransferase 7)
- RANBP2 (RAN binding protein 2)
- TMX4 (thioredoxin related transmembrane protein 4)
- APOC1 (apolipoprotein C1)
- DHCR24 (24-dehydrocholesterol reductase)
- FMO5 (flavin containing dimethylaniline monoxygenase 5)
- CPD (carboxypeptidase D)
- SEL1L (SEL1L adaptor subunit of SYVN1 ubiquitin ligase)
- DMXL2 (Dmx like 2)
- PLCB1 (phospholipase C beta 1)
- HSD17B11 (hydroxysteroid 17-beta dehydrogenase 11)
- TARP (TCR gamma alternate reading frame protein)
- ALOX5 (arachidonate 5-lipoxygenase)
- ADGRG6 (adhesion G protein-coupled receptor G6)
- NAMPT (nicotinamide phosphoribosyltransferase)
- VCAN (versican)
- ADD3 (adducin 3)
- CAB39 (calcium binding protein 39)
- NEK7 (NIMA related kinase 7)
- LPP (LIM domain containing preferred translocation partner in lipoma)
- PCTP (phosphatidylcholine transfer protein)
- WASHC4 (WASH complex subunit 4)
- SLC30A1 (solute carrier family 30 member 1)
- TGM2 (transglutaminase 2)
- EFR3A (EFR3 homolog A)
- SEC23A (SEC23 homolog A, COPII component)
- S100P (S100 calcium binding protein P)
- ZBTB18 (zinc finger and BTB domain containing 18)
- SCP2 (sterol carrier protein 2)
- APMAP (adipocyte plasma membrane associated protein)
- TFPI (tissue factor pathway inhibitor)
- TRAM1 (translocation associated membrane protein 1)
- DENND1B (DENN domain containing 1B)
- OSBPL8 (oxysterol binding protein like 8)
- CEACAM6 (CEA cell adhesion molecule 6)
- FGG (fibrinogen gamma chain)
- RNASE4 (ribonuclease A family member 4)
- PTGS2 (prostaglandin-endoperoxide synthase 2)
- NF1 (neurofibromin 1)
- RHOT1 (ras homolog family member T1)
- RASA1 (RAS p21 protein activator 1)
- PLIN2 (perilipin 2)
- ADAM10 (ADAM metallopeptidase domain 10)
- AHR (aryl hydrocarbon receptor)
- ST3GAL5 (ST3 beta-galactoside alpha-2,3-sialyltransferase 5)
- CD46 (CD46 molecule)
- CPNE3 (copine 3)
- BNIP3L (BCL2 interacting protein 3 like)
- NRIP1 (nuclear receptor interacting protein 1)
- FUT8 (fucosyltransferase 8)
- TGFBR2 (transforming growth factor beta receptor 2)
- EDEM1 (ER degradation enhancing alpha-mannosidase like protein 1)
- GNPTAB (N-acetylglucosamine-1-phosphate transferase subunits alpha and beta)
- LIPA (lipase A, lysosomal acid type)
- FGB (fibrinogen beta chain)
- MRTFB (myocardin related transcription factor B)
- BICC1 (BicC family RNA binding protein 1)
- MYH10 (myosin heavy chain 10)
- DPY19L1 (dpy-19 like C-mannosyltransferase 1)
- AGR2 (anterior gradient 2, protein disulphide isomerase family member)

Set: LJP005 A549 24H-withaferin-a-10
